Organism: Homo sapiens
Source: Harmonizome dataset Tahoe Therapeutics Tahoe 100M Perturbation Atlas
Set type: drug perturbation
Association: gene-drug perturbation associations by differential expression of gene following drug perturbation
Measurement: gene expression by RNA-seq

Increased expression (100):
- CXCL8 (C-X-C motif chemokine ligand 8)
- AKAP12 (A-kinase anchoring protein 12)
- TMEM156 (transmembrane protein 156)
- PRRC2C (proline rich coiled-coil 2C)
- ITGA2 (integrin subunit alpha 2)
- PTGS2 (prostaglandin-endoperoxide synthase 2)
- PLOD2 (procollagen-lysine,2-oxoglutarate 5-dioxygenase 2)
- ITGA1 (integrin subunit alpha 1)
- SMAD3 (SMAD family member 3)
- DCBLD2 (discoidin, CUB and LCCL domain containing 2)
- TRIO (trio Rho guanine nucleotide exchange factor)
- RICTOR (RPTOR independent companion of MTOR complex 2)
- OGA (O-GlcNAcase)
- ERRFI1 (ERBB receptor feedback inhibitor 1)
- HIF1A (hypoxia inducible factor 1 subunit alpha)
- GBE1 (1,4-alpha-glucan branching enzyme 1)
- MCTP2 (multiple C2 and transmembrane domain containing 2)
- GOLGA4 (golgin A4)
- NPM1 (nucleophosmin 1)
- ZNF292 (zinc finger protein 292)
- NAMPT (nicotinamide phosphoribosyltransferase)
- NAP1L1 (nucleosome assembly protein 1 like 1)
- WDR26 (WD repeat domain 26)
- UBR5 (ubiquitin protein ligase E3 component n-recognin 5)
- NUP58 (nucleoporin 58)
- CDCP1 (CUB domain containing protein 1)
- CD109 (CD109 molecule)
- FAM13A (family with sequence similarity 13 member A)
- HSP90AB1 (heat shock protein 90 alpha family class B member 1)
- FNBP1 (formin binding protein 1)
- LUC7L3 (LUC7 like 3 pre-mRNA splicing factor)
- PTK2 (protein tyrosine kinase 2)
- HSP90B1 (heat shock protein 90 beta family member 1)
- TBC1D8 (TBC1 domain family member 8)
- CENPF (centromere protein F)
- ETNK1 (ethanolamine kinase 1)
- MT2A (metallothionein 2A)
- ZC3H11A (zinc finger CCCH-type containing 11A)
- SUCO (SUN domain containing ossification factor)
- FBXL5 (F-box and leucine rich repeat protein 5)
- ZC3H12C (zinc finger CCCH-type containing 12C)
- UGCG (UDP-glucose ceramide glucosyltransferase)
- AHR (aryl hydrocarbon receptor)
- UBE2K (ubiquitin conjugating enzyme E2 K)
- CSF2 (colony stimulating factor 2)
- DOCK5 (dedicator of cytokinesis 5)
- UBA6 (ubiquitin like modifier activating enzyme 6)
- TMEM165 (transmembrane protein 165)
- PNISR (PNN interacting serine and arginine rich protein)
- WDR45B (WD repeat domain 45B)
- EYA1 (EYA transcriptional coactivator and phosphatase 1)
- NIPBL (NIPBL cohesin loading factor)
- TXNRD1 (thioredoxin reductase 1)
- RPS6 (ribosomal protein S6)
- KDM2A (lysine demethylase 2A)
- APBB2 (amyloid beta precursor protein binding family B member 2)
- EIF3A (eukaryotic translation initiation factor 3 subunit A)
- ARHGEF12 (Rho guanine nucleotide exchange factor 12)
- INSIG2 (insulin induced gene 2)
- KTN1 (kinectin 1)
- HIVEP2 (HIVEP zinc finger 2)
- PPFIBP1 (PPFIB scaffold protein 1)
- RBPJ (recombination signal binding protein for immunoglobulin kappa J region)
- P4HA1 (prolyl 4-hydroxylase subunit alpha 1)
- KLHL5 (kelch like family member 5)
- TAF1D (TATA-box binding protein associated factor, RNA polymerase I subunit D)
- AFDN (afadin, adherens junction formation factor)
- MKI67 (marker of proliferation Ki-67)
- CDC27 (cell division cycle 27)
- PELO (pelota mRNA surveillance and ribosome rescue factor)
- CAB39 (calcium binding protein 39)
- MARK3 (microtubule affinity regulating kinase 3)
- BZW1 (basic leucine zipper and W2 domains 1)
- ESYT2 (extended synaptotagmin 2)
- EREG (epiregulin)
- ATP13A3 (ATPase 13A3)
- FAT1 (FAT atypical cadherin 1)
- SLC20A1 (solute carrier family 20 member 1)
- PICALM (phosphatidylinositol binding clathrin assembly protein)
- FRYL (FRY like transcription coactivator)
- BIRC3 (baculoviral IAP repeat containing 3)
- PTBP3 (polypyrimidine tract binding protein 3)
- SKAP2 (src kinase associated phosphoprotein 2)
- COG5 (component of oligomeric golgi complex 5)
- ELL2 (elongation factor for RNA polymerase II 2)
- TM9SF3 (transmembrane 9 superfamily member 3)
- CDC73 (cell division cycle 73)
- ANXA5 (annexin A5)
- RNF145 (ring finger protein 145)
- SLTM (SAFB like transcription modulator)
- HNRNPU (heterogeneous nuclear ribonucleoprotein U)
- RO60 (Ro60, Y RNA binding protein)
- CD44 (CD44 molecule (IN blood group))
- RB1CC1 (RB1 inducible coiled-coil 1)
- ERBIN (erbb2 interacting protein)
- PPP2R2A (protein phosphatase 2 regulatory subunit Balpha)
- SNX9 (sorting nexin 9)
- KMT2C (lysine methyltransferase 2C)
- TENT2 (terminal nucleotidyltransferase 2)
- MAP3K9 (mitogen-activated protein kinase kinase kinase 9)

Decreased expression (100):
- GAPDH (glyceraldehyde-3-phosphate dehydrogenase)
- FN1 (fibronectin 1)
- NRG1 (neuregulin 1)
- CYP1B1 (cytochrome P450 family 1 subfamily B member 1)
- EXT1 (exostosin glycosyltransferase 1)
- VCL (vinculin)
- FTL (ferritin light chain)
- FTH1 (ferritin heavy chain 1)
- HLA-B (major histocompatibility complex, class I, B)
- TMSB10 (thymosin beta 10)
- ZSWIM6 (zinc finger SWIM-type containing 6)
- AEBP2 (AE binding protein 2)
- LOC102724023 (glutamine amidotransferase class 1 domain containing 3B)
- INTS6 (integrator complex subunit 6)
- PALLD (palladin, cytoskeletal associated protein)
- SQSTM1 (sequestosome 1)
- LMNA (lamin A/C)
- SYT1 (synaptotagmin 1)
- TXNIP (thioredoxin interacting protein)
- P4HB (prolyl 4-hydroxylase subunit beta)
- EGR1 (early growth response 1)
- NTN4 (netrin 4)
- IFI27 (interferon alpha inducible protein 27)
- PLIN2 (perilipin 2)
- ZFP36L1 (ZFP36 like 1 zinc finger CCCH-type)
- FOSB (FosB proto-oncogene, AP-1 transcription factor subunit)
- ENO2 (enolase 2)
- RABGEF1 (RAB guanine nucleotide exchange factor 1)
- PDLIM5 (PDZ and LIM domain 5)
- ARIH1 (ariadne RBR E3 ubiquitin protein ligase 1)
- FOS (Fos proto-oncogene, AP-1 transcription factor subunit)
- SFTPA2 (surfactant protein A2)
- S100A6 (S100 calcium binding protein A6)
- GFPT1 (glutamine--fructose-6-phosphate transaminase 1)
- ZC3HAV1 (zinc finger CCCH-type containing, antiviral 1)
- PTMA (prothymosin alpha)
- B2M (beta-2-microglobulin)
- ABL2 (ABL proto-oncogene 2, non-receptor tyrosine kinase)
- IGFBP3 (insulin like growth factor binding protein 3)
- LRRC23 (leucine rich repeat containing 23)
- NCOA7 (nuclear receptor coactivator 7)
- SOX4 (SRY-box transcription factor 4)
- AHRR (aryl hydrocarbon receptor repressor)
- SEMA4A (semaphorin 4A)
- UGDH (UDP-glucose 6-dehydrogenase)
- HLA-A (major histocompatibility complex, class I, A)
- CD55 (CD55 molecule (Cromer blood group))
- RAI14 (retinoic acid induced 14)
- ACTG1 (actin gamma 1)
- GLUL (glutamate-ammonia ligase)
- LOC112694756 (uncharaterized LOC112694756)
- GRB10 (growth factor receptor bound protein 10)
- GPC6 (glypican 6)
- IFI6 (interferon alpha inducible protein 6)
- SOD2 (superoxide dismutase 2)
- SERPINE2 (serpin family E member 2)
- GLIS3 (GLIS family zinc finger 3)
- WSB1 (WD repeat and SOCS box containing 1)
- KCNMA1 (potassium calcium-activated channel subfamily M alpha 1)
- MCL1 (MCL1 apoptosis regulator, BCL2 family member)
- ATP2B1 (ATPase plasma membrane Ca2+ transporting 1)
- PLCB1 (phospholipase C beta 1)
- LOX (lysyl oxidase)
- CTSD (cathepsin D)
- TENM4 (teneurin transmembrane protein 4)
- KCNQ5 (potassium voltage-gated channel subfamily Q member 5)
- GNAS (GNAS complex locus)
- TPI1 (triosephosphate isomerase 1)
- CALR (calreticulin)
- TUFT1 (tuftelin 1)
- SCD (stearoyl-CoA desaturase)
- HMGA2 (high mobility group AT-hook 2)
- RAB7A (RAB7A, member RAS oncogene family)
- MAP1B (microtubule associated protein 1B)
- RAB10 (RAB10, member RAS oncogene family)
- CRK (CRK proto-oncogene, adaptor protein)
- UBC (ubiquitin C)
- CLIP2 (CAP-Gly domain containing linker protein 2)
- FBXO11 (F-box protein 11)
- SOX5 (SRY-box transcription factor 5)
- KSR1 (kinase suppressor of ras 1)
- RASAL2 (RAS protein activator like 2)
- ADIPOR2 (adiponectin receptor 2)
- CLIC4 (CLIC family member 4)
- MAML2 (mastermind like transcriptional coactivator 2)
- CCDC138 (coiled-coil domain containing 138)
- TNNC1 (troponin C1, slow skeletal and cardiac type)
- GNB1 (G protein subunit beta 1)
- MARCKS (myristoylated alanine rich protein kinase C substrate)
- RND3 (Rho family GTPase 3)
- ARF1 (ARF GTPase 1)
- MYO1E (myosin IE)
- CTSB (cathepsin B)
- ASPH (aspartate beta-hydroxylase)
- LY6E (lymphocyte antigen 6 family member E)
- RALY (RALY heterogeneous nuclear ribonucleoprotein)
- ABR (ABR activator of RhoGEF and GTPase)
- TMSB4X (thymosin beta 4 X-linked)
- JUN (Jun proto-oncogene, AP-1 transcription factor subunit)
- RIGI (RNA sensor RIG-I)

Gene set: Glasdegib_SW 900
Glasdegib perturbation in SW 900 cell line (Tahoe Therapeutics)
